Organism: Homo sapiens
Source: Enrichr library LINCS L1000 Chem Pert
Set type: genes differentially expressed after treatment with a drug or compound
Resource: https://clue.io/

Up-regulated or higher (50):
- RGS1 (regulator of G protein signaling 1)
- TFDP2 (transcription factor Dp-2)
- FLG (filaggrin)
- MATN2 (matrilin 2)
- ASS1 (argininosuccinate synthase 1)
- CSRP2 (cysteine and glycine rich protein 2)
- FGFR3 (fibroblast growth factor receptor 3)
- PHGDH (phosphoglycerate dehydrogenase)
- TSC22D3 (TSC22 domain family member 3)
- RHOBTB3 (Rho related BTB domain containing 3)
- NUPR1 (nuclear protein 1, transcriptional regulator)
- PEX11A (peroxisomal biogenesis factor 11 alpha)
- DAPK1 (death associated protein kinase 1)
- HLA-DQA1 (major histocompatibility complex, class II, DQ alpha 1)
- NEFL (neurofilament light chain)
- PRKAR2B (protein kinase cAMP-dependent type II regulatory subunit beta)
- RGS2 (regulator of G protein signaling 2)
- ID2 (inhibitor of DNA binding 2)
- TMT1A (thiol methyltransferase 1A)
- CDH1 (cadherin 1)
- CTH (cystathionine gamma-lyase)
- ALDH1A1 (aldehyde dehydrogenase 1 family member A1)
- AKR1C1 (aldo-keto reductase family 1 member C1)
- PIK3C2B (phosphatidylinositol-4-phosphate 3-kinase catalytic subunit type 2 beta)
- AKR1C3 (aldo-keto reductase family 1 member C3)
- TMEM100 (transmembrane protein 100)
- AKR1C2 (aldo-keto reductase family 1 member C2)
- GJA1 (gap junction protein alpha 1)
- NPR3 (natriuretic peptide receptor 3)
- UCHL1 (ubiquitin C-terminal hydrolase L1)
- HERPUD1 (homocysteine inducible ER protein with ubiquitin like domain 1)
- COL1A2 (collagen type I alpha 2 chain)
- IFI6 (interferon alpha inducible protein 6)
- CHAC1 (ChaC glutathione specific gamma-glutamylcyclotransferase 1)
- PSAT1 (phosphoserine aminotransferase 1)
- DDIT4 (DNA damage inducible transcript 4)
- PSIP1 (PC4 and SRSF1 interacting protein 1)
- TYRP1 (tyrosinase related protein 1)
- WARS1 (tryptophanyl-tRNA synthetase 1)
- CLGN (calmegin)
- CBS (cystathionine beta-synthase)
- OSBPL9 (oxysterol binding protein like 9)
- COL3A1 (collagen type III alpha 1 chain)
- PCK2 (phosphoenolpyruvate carboxykinase 2, mitochondrial)
- LUM (lumican)
- ITM2A (integral membrane protein 2A)
- TNFSF10 (TNF superfamily member 10)
- ASNS (asparagine synthetase (glutamine-hydrolyzing))
- NFIL3 (nuclear factor, interleukin 3 regulated)
- PDGFC (platelet derived growth factor C)

Down-regulated or lower (87):
SRPX RPIA ACTN1 MAFF CHI3L1 CXCL8 NT5E IER2 AMIGO2 B4GALT5 TMEM158 MLLT11 LDLR PLAUR S100A12 HSPA8 CSNK1E KRT18 SOX9 CCND1 HMGA2 AKAP12 CAPN2 AMD1 SMURF2
IL1B DUSP6 PDP1 WSB2 HLA-DQB1 IER3 CEACAM1 STX1A KCNN4 CXCL1 NRIP1 UAP1 RRS1 NOP56 ENC1 EGR3 GPRC5A PHLDA1 JUN ELANE GEM TSC22D1 G0S2 MYC LIF
FOSL1 LTF DICER1 HBEGF SLC20A1 HP PDGFA TM4SF1 HLA-DQA1 STC1 MUC5B F3 EGR1 SERPINB2 ELK3 LPXN CDCP1 KRT6B PTPN12 SPRY2 EMP1 SERPINB1 PTRH2 TICAM1 DKK1
SPRR3 PHLDA2 DUSP5 EREG EPHA2 ARL4C SPRY4 ADRB2 NOP16 CAMK2N1 DUSP4 SATB1

Gene list: LJP005 MCF10A 3H-pelitinib-0.37
